CPC004 A375 6H-teniposide-10.0
Homo sapiens, Enrichr library LINCS L1000 Chem Pert

Set type: genes differentially expressed after treatment with a drug or compound
Resource: https://clue.io/

Up-regulated or higher (157):
ELOVL6, UGCG, CENPS, GTF2E2, NR0B1, IFT81, GREM2, SPEN, CBLL1, DPM2, GZMA, EMC7, RBCK1, ARL8B, CERS4, UTP14A, PHKB, ATP2A3, CCDC177, GTF2H2B, ARID5B, HNF4G, ATF1, RAP1GAP, GABRB3,
CHMP4A, NOX4, C6orf62, ELAVL2, B4GALT4, AKR1C3, ARMC1, HNRNPH3, DHRS7, TCERG1, BAMBI, DERA, TBC1D1, LRPAP1, ESR1, FZD3, LDAH, ITPR1, DUSP5, DDB2, PAGR1, POLE2, ATP6V1F, ABLIM1, UBQLN2,
CCDC91, CCDC59, NR0B2, DSG2, DGCR6L, ART1, CHD8, BCLAF1, CCL25, EIF4E, AKR1B1, CEACAM1, CDKN1C, CARMIL1, ABCA5, FOXC2, HNRNPAB, ATXN2L, ATP2C1, CCR9, ARHGAP28, JPT2, UBE2C, XBP1, CYP4A11,
HYMAI, FAIM, LAP3, FGA, BTF3P11, AP2S1, ARHGEF3, ATP11A, NR1H2, P4HTM, IL16, APOE, ATXN10, HUNK, GPR107, COPZ2, ITM2B, DNAAF2, PRCP, BATF, STXBP1, KIF5C, ITGA2B, KIF18B, CLDN7,
CALM3, POLR1C, EIF4E2, CYP51A1, ADCYAP1, CDC20, AGO2, FGF5, ITGA5, ELAC2, NABP1, RAMP2, GLRA2, BAP1, ASB1, NOS3, AK2, CALU, ARL4A, BAIAP2, PWP1, GLP1R, PKP3, CFH, CCND2,
ALDH18A1, ATP1A1, CDC40, ARL6IP1, GET1, ITGA6, ENC1, TAF1A, AQP1, GDF10, KCND3, C11orf71, EPB41L3, ABCA6, SYK, EDEM3, ASB4, APOOL, HOMER2, CLN8, CEP83, HLF, CCP110, RAD50, LOXL3,
AURKA, CEP135, NPTN, ARSD, DDX28, HUS1, ATP2B3

Down-regulated or lower (124):
ABCC6, ABCC8, ABCD1, ACTB, ACTR5, ADD3, ADO, AGPAT2, ALDH6A1, ALDH9A1, ANKRD12, ANKRD27, AP1S1, AP3S2, APC2, ARL3, ASB1, ATF7IP, ATP5MJ, BACE2, BASP1, BEX4, BHMT, BIRC3, BLVRA,
BRIX1, CACNA1I, CADM4, CAMK2G, CASKIN2, CCDC33, CCDC40, CD163, CD33, CD47, CD81, CDC14A, CDH18, CDKL5, CEACAM5, CEBPB, CENPE, CES3, CHRNG, CLOCK, CNTLN, COMT, COPB2, CREB1, CREBBP,
CRISP3, CRK, CRYBB1, CSPG5, CUL9, CYBB, CYP1B1, CYP2C9, CYP3A43, DAXX, DCP1A, DDR2, DEFB1, DEGS1, DHRS2, DSCR4, DSP, DYNC2LI1, EBP, EGFR, EIF4G1, ELK4, ELMO1, EP300, ETFB,
FBXW7, FCHO1, FH, FUBP1, GABRR2, GFI1B, GPATCH3, GPR25, GPX7, GTF2A1, H2AC8, H2AZ2, H2BC8, H3C11, HFE, HLA-DMA, HROB, HSPH1, IGF2R, IKBKE, KDR, KIF14, KLHL22, KPLCE, KPNA1,
LINC00574, LINC01565, LSR, MELK, MSH6, NALF2, NGRN, NPRL2, NPRL3, OXA1L, OXCT1, PKLR, PLK1, PRB1, PTBP2, PTK2, PTPRCAP, PUM2, RNH1, RPAP1, RPL39L, RPN1, RUVBL1, STAT5B
